CCR6
Homo sapiens, Harmonizome dataset LINCS L1000 CMAP CRISPR Knockout Consensus Signatures

chemokine (C-C motif) receptor 6. This gene encodes a member of the beta chemokine receptor family, which is predicted to be a seven transmembrane protein similar to G protein-coupled receptors. The gene is preferentially expressed by immature dendritic cells and memory T cells. The ligand of this receptor is macrophage inflammatory protein 3 alpha (MIP-3 alpha). This receptor has been shown to be important for B-lineage maturation and antigen-driven B-cell differentiation, and it may regulate the migration and recruitment of dentritic and T cells during inflammatory and immunological responses. Alternatively spliced transcript variants that encode the same protein have been described for this gene. [provided by RefSeq, Jul 2008] (NCBI Entrez Gene Database, 1235)

Link: https://ncbi.nlm.nih.gov/gene/1235
Set type: gene perturbation
Association: gene-gene associations by differential expression of gene A following perturbation of gene B
Measurement: gene expression by L1000 assay

Increased expression (249):
SPRED2 HS2ST1 HMGCS1 TYRP1 AQP3 SPARC PLPBP BCHE DIPK1A PTPRZ1 LRP4 KRT5 PLAT FABP7 MSMO1 C7 BBOX1 ASH2L ACAT2 PI3 ALDOC COPS7A DNAJA3 BAMBI ERLIN2
PRKD3 MT1HL1 AK4 CRELD2 S100A8 FABP1 ATP10B MAGEA3 TFPI PITX3 MT1X ANXA6 HEY1 SATB2 DENND2B GAS1 MT1H PCYOX1L HOPX NEBL LAGE3 FAM162A SFTPA2 FCGBP MT1G
FERMT2 PNMA2 ATP6V1D NR2F1 MOXD1 VCAM1 DMBT1 IGFBP5 DPYSL3 SDC1 NSG1 EDN1 SLC15A2 BCL2A1 DCXR THY1 PTPRO FGFR3 RCAN1 TUBB2B HTRA1 DMD MMP9 FKBP10 GMDS
ARG1 LSM1 TNC FGFBP1 IFRD2 LCP1 S100A7 DKK3 LMNB1 CSPG5 MARCKSL1 SRPX CDC7 KIFAP3 IL2RG SPINK5 ID4 EMP2 PDLIM2 DOK5 CASP2 KCNJ15 DPEP1 CEACAM5 ENO2
TCF21 KRT1 SFTPC NRN1 GGH MT1F ICAM3 MT1M HSD11B2 TIMM22 SNCA DIRAS3 CXCL14 FGFR4 CD59 ACOX2 BRCA1 NREP BPHL DAXX LORICRIN MAT2A CD200 QPRT GARRE1
WDR7 PLS3 IFI6 RPA3 PCSK1N ACTA2 CDKN1B P3H4 CALML3 SIRT5 IL1RAP FCN3 GYPC CHST7 NUDT21 S100A2 CCL20 PLN SPRR1B BGN LYRM1 SFTPD PDE4B NQO2 GLO1
PHACTR1 EIF1AY PSMD10 PPP1R11 MT1E LAPTM5 CXCL3 LAMP3 MAL LYRM4 CERS6 TRIB2 SMAGP NGRN ADH5 RPA2 HNRNPL ADORA2B COLEC11 GSTA4 PPT1 WT1 GLUL PNPLA3 CCNF
SF3A3 ETV5 NFATC3 MMP12 DDX11 TIMP3 CFDP1 GOLPH3L MRPS18B ERAP1 KRT6A MDC1 GSTO1 EIF2S3 HAS2 TXNDC9 CCND2 KRT14 PHLDA1 CCDC47 GM2A ARHGEF9 EDNRB DNASE1L3 ESD
CDH2 CEBPD SHCBP1 SLC39A14 TMEM14A RGS4 RAB15 PIP5K1B IFITM1 SOBP NR1I2 SV2A FXYD6 FBXO11 CXCL12 MT2A JRKL MRPS27 PLSCR4 XPO7 PUF60 ALCAM CTDSPL RNGTT ADD3
RUBCNL MX2 PAH KRT2 SLC47A1 EIF2S1 GLB1 RPP40 ASCL1 CX3CL1 RGS1 LMO3 SNU13 ALDH6A1 PLCG1 TBC1D4 FOS PRSS21 ATP1A1 SIVA1 RLIG1 DHFR MRC2 SFTPB

Decreased expression (250):
CHAC1, FIS1, MAP7, PLAAT3, ALDH1A1, STC2, ASNS, KRT19, TPD52L1, VLDLR, CPB1, OSR2, AKR1C3, PERP, AKR1C2, AZGP1, HSPB8, ADIPOQ, SLC38A1, KRT7, TGFBI, HERPUD1, COL4A5, G0S2, YBX3,
COL15A1, DCLK1, ACSL1, EEF1A2, POLR2D, S100A10, AKR1C1, GRIA2, ADIRF, EPCAM, SHTN1, CD40, LYN, ENPP2, HEBP2, CYBA, EPB41L3, RNASE1, PLPP2, CYB5R2, S100A11, CAV2, CKS2, TACSTD2, NEFH,
RAB40B, INPP5A, PLIN1, MET, PHACTR2, SPON2, MBL2, CAV1, SPINT2, ZFAND5, APLP2, MYO5C, GALNT3, DDIT3, KRT18, CDS1, GULP1, OFD1, CTBP2, UGT8, MYRF, CLU, ALDH2, HSPA6, F13A1,
CYP1B1, MNDA, GABRP, SYNE3, IRS2, MID1IP1, BTBD3, AK1, APOD, CPM, GSN, CCR2, PLXND1, ARHGAP29, BAD, TNFAIP2, ST18, DEPTOR, LARP6, DAAM2, CALCOCO2, TRIB3, GABRE, FBXL5, AMOTL2,
EREG, CLDN7, SLC7A11, SUN1, RHOD, HOXC6, GPR37, CFH, IGF2BP3, BIK, ARNT2, RTN1, AGAP1, ESRP1, CIDEC, PIR, VAMP8, MYOF, TGM2, PMEPA1, CD14, ARL4A, GNG11, P4HTM, ATP6V1G1,
TBC1D12, WFDC2, HTATIP2, ANXA1, SH3GLB2, TRAM1, DSE, MS4A6A, LGR5, DDX21, RPL10, KMT5B, CXCL11, FA2H, S100P, CHGA, JMJD1C, NR4A2, FGD6, ATP9A, HHEX, IGFBP6, NID2, NAV3, SLC38A2,
SFRP4, HGD, MIR22HG, PRNP, CDKN1C, RYBP, GRB14, CX3CR1, NBPF10, GOLGA8H, EGR1, TPPP3, SORBS2, CD99, GZMA, FAM117A, ANXA3, ERBB3, SLC27A6, PLCL2, LPAR1, SHC1, CLEC3B, ZDHHC11, ENTREP1,
MAG, RAP2B, NIT1, KIF5B, FGL2, AKAP17A, EPHX1, ULK1, CCNG2, PPFIA1, ISYNA1, GAB2, HSPA1A, TOB1, ECM2, ABHD4, PNN, ANXA4, MAGEB2, RNF6, AMIGO2, ANXA5, HSPA5, SEPTIN4, RCAN2,
RRAGA, ITIH5, EPB41L4B, PSAP, ACADVL, NCOA3, FRMD4B, TPP2, CORO1C, TBX3, MGLL, H1-0, MLXIP, TLR4, ID2, EIF6, MS4A3, NACC2, DIXDC1, MAN2A1, PDGFD, FNBP1, MOCOS, HOMER2, EFHD2,
MYC, RHOBTB3, RBM47, MAP3K5, ZBTB35, CHGB, SCD5, ACTC1, PPP1R15A, CPD, SCGN, ABCA5, SOX17, DNAJC12, TXNRD1, STC1, UGDH, ZNF22, ZNF536, MGST3, UPF3A, AKR1B1, KLK6, TSPAN15, MAF
